LJP009 HA1E 24H-SB-203580-3.33
Homo sapiens, Enrichr library LINCS L1000 Chem Pert

Set type: genes differentially expressed after treatment with a drug or compound
Resource: https://clue.io/

Up-regulated or higher (26):
MAMLD1, NPY, FBP1, BMP4, EIF4G1, TRAF5, TSC22D1, L1CAM, SHC1, THY1, SCG2, TARBP1, IL13RA1, GUCY1A1, PCP4, TARP, XIST, CYB5A, CBR3, UBE2J1, PECR, DKK1, PRKAR2B, TRIM2, TIMP3,
ID3

Down-regulated or lower (34):
GABRP, CCND2, NEFL, SERPINE2, CHAC1, KRT15, PID1, AKR1C2, CX3CR1, MEF2C, KIT, SRPX, B4GALT5, ZIC1, MARCKS, TCTN1, PTGS1, CLIC3, INAVA, TNFRSF11B, SLC24A3, CXCL8, CDKN1C, SOX9, LTBP2,
G0S2, KIF14, KRT19, CCL5, PDGFC, SMAD7, PTX3, FCGBP, IGF2BP3
